Set: BRD-K22134346_-666_MCF7_6.0_h_10.0_um
Species: Homo sapiens
Database: Harmonizome dataset LINCS L1000 CMAP Signatures of Differentially Expressed Genes for Small Molecules
Set type: small molecule perturbation
Association: gene-small molecule associations by differential expression of gene following small molecule perturbation
Measurement: gene expression by L1000 assay

Increased expression (12):
- SEMA3C (semaphorin 3C)
- TCIM (transcriptional and immune response regulator)
- HERPUD1 (homocysteine inducible ER protein with ubiquitin like domain 1)
- CCNB2 (cyclin B2)
- MSMO1 (methylsterol monooxygenase 1)
- LGALS3 (galectin 3)
- TMEM100 (transmembrane protein 100)
- IGFBP2 (insulin like growth factor binding protein 2)
- CYP1B1 (cytochrome P450 family 1 subfamily B member 1)
- DUSP5 (dual specificity phosphatase 5)
- LDLR (low density lipoprotein receptor)
- TSPYL5 (TSPY like 5)

Decreased expression (20):
- 1060P11.3
- FCGBP (Fc gamma binding protein)
- SPRY2 (sprouty RTK signaling antagonist 2)
- BEX1 (brain expressed X-linked 1)
- AGT (angiotensinogen)
- COL9A3 (collagen type IX alpha 3 chain)
- CHI3L1 (chitinase 3 like 1)
- APOD (apolipoprotein D)
- CNPY3 (canopy FGF signaling regulator 3)
- ELN (elastin)
- RBP4 (retinol binding protein 4)
- ENPP1 (ectonucleotide pyrophosphatase/phosphodiesterase 1)
- CXCL14 (C-X-C motif chemokine ligand 14)
- FRS2 (fibroblast growth factor receptor substrate 2)
- TUBB2B (tubulin beta 2B class IIb)
- RGS5 (regulator of G protein signaling 5)
- CD24 (CD24 molecule)
- COL2A1 (collagen type II alpha 1 chain)
- FABP7 (fatty acid binding protein 7)
- S100A7 (S100 calcium binding protein A7)
